CPC006 HT29 6H-imd 0354-10.0
Homo sapiens, Enrichr library LINCS L1000 Chem Pert

Set type: genes differentially expressed after treatment with a drug or compound
Resource: https://clue.io/

Up-regulated or higher (123):
- ABR (ABR activator of RhoGEF and GTPase)
- ACTG1 (actin gamma 1)
- ADCY2 (adenylate cyclase 2)
- ADCYAP1 (adenylate cyclase activating polypeptide 1)
- ADH5 (alcohol dehydrogenase 5 (class III), chi polypeptide)
- ADM (adrenomedullin)
- ADRA2A (adrenoceptor alpha 2A)
- ADRA2B (adrenoceptor alpha 2B)
- AK2 (adenylate kinase 2)
- AKAP13 (A-kinase anchoring protein 13)
- ANP32A (acidic nuclear phosphoprotein 32 family member A)
- AP2S1 (adaptor related protein complex 2 subunit sigma 1)
- AP3S2 (adaptor related protein complex 3 subunit sigma 2)
- APEH (acylaminoacyl-peptide hydrolase)
- APIP (APAF1 interacting protein)
- APOE (apolipoprotein E)
- ARHGAP12 (Rho GTPase activating protein 12)
- ARHGEF7 (Rho guanine nucleotide exchange factor 7)
- ARID5A (AT-rich interaction domain 5A)
- ASMTL (acetylserotonin O-methyltransferase like)
- ASRGL1 (asparaginase and isoaspartyl peptidase 1)
- ATP2B1 (ATPase plasma membrane Ca2+ transporting 1)
- BHMT (betaine--homocysteine S-methyltransferase)
- BTBD2 (BTB domain containing 2)
- C1QA (complement C1q A chain)
- C1QB (complement C1q B chain)
- C2CD5 (C2 calcium dependent domain containing 5)
- CA14 (carbonic anhydrase 14)
- CALU (calumenin)
- CAPN10 (calpain 10)
- CARMIL1 (capping protein regulator and myosin 1 linker 1)
- CBLL1 (Cbl proto-oncogene like 1)
- CCL18 (C-C motif chemokine ligand 18)
- CCL25 (C-C motif chemokine ligand 25)
- CCR9 (C-C motif chemokine receptor 9)
- CDC14A (cell division cycle 14A)
- CDH3 (cadherin 3)
- CDHR1 (cadherin related family member 1)
- CEP76 (centrosomal protein 76)
- CHRNA9 (cholinergic receptor nicotinic alpha 9 subunit)
- CHRNG (cholinergic receptor nicotinic gamma subunit)
- CIB2 (calcium and integrin binding family member 2)
- CLDN18 (claudin 18)
- CLEC4A (C-type lectin domain family 4 member A)
- CLPX (caseinolytic mitochondrial matrix peptidase chaperone subunit X)
- COL1A1 (collagen type I alpha 1 chain)
- COL8A2 (collagen type VIII alpha 2 chain)
- COQ8A (coenzyme Q8A)
- CPD (carboxypeptidase D)
- CPED1 (cadherin like and PC-esterase domain containing 1)
- CPS1 (carbamoyl-phosphate synthase 1)
- DCAF10 (DDB1 and CUL4 associated factor 10)
- DECR2 (2,4-dienoyl-CoA reductase 2)
- DKK3 (dickkopf Wnt signaling pathway inhibitor 3)
- DLGAP4 (DLG associated protein 4)
- DNAH9 (dynein axonemal heavy chain 9)
- DNMT3L (DNA methyltransferase 3 like)
- DPM2 (dolichyl-phosphate mannosyltransferase subunit 2, regulatory)
- DRD2 (dopamine receptor D2)
- DYNC2LI1 (dynein cytoplasmic 2 light intermediate chain 1)
- EDA (ectodysplasin A)
- EI24 (EI24 autophagy associated transmembrane protein)
- ELAVL1 (ELAV like RNA binding protein 1)
- EMX1 (empty spiracles homeobox 1)
- EPHA2 (EPH receptor A2)
- EPOR (erythropoietin receptor)
- ERLIN1 (ER lipid raft associated 1)
- FAM149B1 (family with sequence similarity 149 member B1)
- FAM184A (family with sequence similarity 184 member A)
- FBXL12 (F-box and leucine rich repeat protein 12)
- FBXO9 (F-box protein 9)
- FBXW10B (F-box and WD repeat domain containing 10B)
- FERRY3 (FERRY endosomal RAB5 effector complex subunit 3)
- FOXRED2 (FAD dependent oxidoreductase domain containing 2)
- GPD2 (glycerol-3-phosphate dehydrogenase 2)
- GREM2 (gremlin 2, DAN family BMP antagonist)
- GRID2 (glutamate ionotropic receptor delta type subunit 2)
- GRIK1 (glutamate ionotropic receptor kainate type subunit 1)
- GYS1 (glycogen synthase 1)
- GZMA (granzyme A)
- HEY1 (hes related family bHLH transcription factor with YRPW motif 1)
- HIGD1B (HIG1 hypoxia inducible domain family member 1B)
- HNF4G (hepatocyte nuclear factor 4 gamma)
- HSD17B11 (hydroxysteroid 17-beta dehydrogenase 11)
- IL4R (interleukin 4 receptor)
- ITPR1 (inositol 1,4,5-trisphosphate receptor type 1)
- IVNS1ABP (influenza virus NS1A binding protein)
- JPT2 (Jupiter microtubule associated homolog 2)
- JUN (Jun proto-oncogene, AP-1 transcription factor subunit)
- KIF5C (kinesin family member 5C)
- KXD1 (KxDL motif containing 1)
- LEPR (leptin receptor)
- MAIP1 (matrix AAA peptidase interacting protein 1)
- MNAT1 (MNAT1 component of CDK activating kinase)
- MPIG6B (megakaryocyte and platelet inhibitory receptor G6b)
- MVB12B (multivesicular body subunit 12B)
- NALF1 (NALCN channel auxiliary factor 1)
- NAXD (NAD(P)HX dehydratase)
- NOTCH1 (notch receptor 1)
- PAX4 (paired box 4)
- PCDH7 (protocadherin 7)
- PKP3 (plakophilin 3)
- PLCE1 (phospholipase C epsilon 1)
- PPARG (peroxisome proliferator activated receptor gamma)
- PRKAG2 (protein kinase AMP-activated non-catalytic subunit gamma 2)
- RBM15B (RNA binding motif protein 15B)
- REG1CP (regenerating family member 1 gamma, pseudogene)
- RFC2 (replication factor C subunit 2)
- RRP8 (ribosomal RNA processing 8)
- SNCA (synuclein alpha)
- SORBS3 (sorbin and SH3 domain containing 3)
- STXBP2 (syntaxin binding protein 2)
- SYK (spleen associated tyrosine kinase)
- TAF4 (TATA-box binding protein associated factor 4)
- TCERG1 (transcription elongation regulator 1)
- TRIM13 (tripartite motif containing 13)
- UBE2C (ubiquitin conjugating enzyme E2 C)
- UBQLN2 (ubiquilin 2)
- UNC93B1 (unc-93B1 regulator of TLR signaling)
- VWA7 (von Willebrand factor A domain containing 7)
- WWOX (WW domain containing oxidoreductase)
- ZNF787 (zinc finger protein 787)
- ZNHIT3 (zinc finger HIT-type containing 3)

Down-regulated or lower (34):
- ADAP1 (ArfGAP with dual PH domains 1)
- ALDH9A1 (aldehyde dehydrogenase 9 family member A1)
- ALDOA (aldolase, fructose-bisphosphate A)
- ANK2 (ankyrin 2)
- ARL1 (ARF like GTPase 1)
- ATP8B2 (ATPase phospholipid transporting 8B2)
- CBX8 (chromobox 8)
- CD27 (CD27 molecule)
- CD84 (CD84 molecule)
- CLEC1B (C-type lectin domain family 1 member B)
- COPB2 (coat protein complex I subunit beta 2)
- CYP1A1 (cytochrome P450 family 1 subfamily A member 1)
- DOC2B (double C2 domain beta)
- DSP (desmoplakin)
- EED (embryonic ectoderm development)
- ELK4 (ETS transcription factor ELK4)
- FAM120A (family with sequence similarity 120 member A)
- FUT6 (fucosyltransferase 6)
- GRM1 (glutamate metabotropic receptor 1)
- IL16 (interleukin 16)
- ITCH (itchy E3 ubiquitin protein ligase)
- KCNK7 (potassium two pore domain channel subfamily K member 7)
- MACF1 (microtubule actin crosslinking factor 1)
- MELK (maternal embryonic leucine zipper kinase)
- MTCL1 (microtubule crosslinking factor 1)
- NALF2 (NALCN channel auxiliary factor 2)
- NCK2 (NCK adaptor protein 2)
- NFX1 (nuclear transcription factor, X-box binding 1)
- PHGDH (phosphoglycerate dehydrogenase)
- PRMT8 (protein arginine methyltransferase 8)
- PRPF18 (pre-mRNA processing factor 18)
- PTPRK (protein tyrosine phosphatase receptor type K)
- QTGAL (queuosine-tRNA galactosyltransferase)
- WHRN (whirlin)
